Organism: Mus musculus (genes given as human orthologs)
Source: Harmonizome dataset GEO Signatures of Differentially Expressed Genes for Gene Perturbations
Set type: gene perturbation
Association: gene-gene associations by differential expression of gene A following perturbation of gene B
Measurement: gene expression by microarray

Increased expression (283):
ACP3, ACSM5, ADA, ADAMTS9, ADCYAP1, ADIPOQ, ADIPOR2, ADNP2, ALB, ANGPTL4, ANKRD37, ANTXR2, ANXA2, ANXA4, AP1AR, AP2S1, APOA1, AQP1, ARHGEF39, ARPP21, ASAP1, AURKA, AVIL, BAIAP2L1, BBOX1,
BCL9L, BHMT, BMP4, BRCA1, BRWD1, C2, C2CD3, CALML4, CCDC174, CCDC68, CCN3, CD163, CD36, CD74, CDH1, CDKN1A, CFAP70, CH25H, CHD9, CLDN1, CLDN14, CLDN5, CLXN, CNIH3, COL4A3,
COL6A2, COMMD4, COMMD8, COMP, COX20, CPTP, CROT, CTH, CTRB2, CYTL1, DAPK2, DDIT4, DIAPH3, DIO2, DMKN, DNAJC16, DOK4, DPH6, DYSF, EEF2, EFEMP1, EGR2, EIF4EBP1, EMD, EMX1,
ENTR1, EPB41L1, ERC2, EYA2, F13A1, FABP4, FAM78B, FAP, FKBP5, FKBP8, FNDC8, FOXC2, FOXJ1, FOXRED1, FRMPD1, FSTL1, GABRB2, GABRR2, GALNT18, GAS2L3, GFRA3, GJA1, GLI2, GPN2, GRHL3,
GTF3C5, HEBP1, HEXIM1, HLA-DQB1, HLA-DRB5, HMGCS2, HOXC9, HP, HTR3A, IER3, IL16, IQGAP2, IRAK2, IRGM, ISG20, ISL2, KRTDAP, LAMA2, LBP, LCN2, LGALS4, LGALS9B, LHX1, LIX1, LMCD1,
LNX2, LPAR3, LPL, LRG1, LRRC34, LYPD6, MAGIX, MAP3K6, MAPK8IP2, MATN2, MBD4, MDFIC, MDH2, MED4, MEP1B, MERTK, METTL5, MFAP5, MFSD2A, MGST2, MICAL2, MIPEP, MLIP, MORF4L1, MRC1,
MRPS14, MSC, MTHFD2, MTHFSD, MTOR, MYH1, MYH2, MYO5A, MYOT, NAB2, NADK2, NAT10, NCMAP, NEMP1, NLGN2, NLRC5, NMB, NNMT, NPAS2, NRROS, NSMCE1, NUPR1, OAS2, OOEP, P2RX1,
P2RX3, PALMD, PDCL3, PERP, PEX7, PGLYRP1, PHB2, PHF11, PIGO, PIH1D2, PLAAT3, PLAC8, PLIN4, PLK1, PLK5, PNPLA7, POSTN, PPA1, PPIL6, PPM1J, PPP1R1C, PROX1, PRPH, PRRG3, PRSS23,
PRX, PUS1, RAP1GAP, RBAK, RHOJ, RIN2, RPL3, RPL6, RPRD1B, S100A4, SACK1D, SAMM50, SCARA5, SCIN, SCN11A, SCN7A, SDF2L1, SERPINA1, SF3B3, SKIC8, SLC24A4, SLC27A5, SLC43A3, SLC47A1, SLC66A3,
SLC68A1, SLC7A7, SMARCB1, SMIM3, SNCG, SNX22, SNX7, SOCS3, ST6GAL2, ST8SIA4, STBD1, STOM, STX7, SYT12, SYTL3, TAB1, TAF12, TAFA3, TAS2R4, TBC1D2, TBC1D24, TBC1D4, TH, TICRR, TLX2,
TMCO5A, TMED9, TMEM131L, TMEM45A, TMEM45B, TMEM62, TMEM63C, TMEM74B, TMEM89, TMUB1, TNFSF14, TNNT3, TNPO2, TRARG1, TRIP11, TRPA1, TRPV1, TSPAN8, TTN, TTR, TULP4, TXN2, TXNIP, UCP1, UCP2,
UGT2B10, USP4, WDFY1, WIPI2, ZBTB16, ZNF639, ZNF878, ZSCAN22

Decreased expression (194):
ACAT1, ADAMTSL4, AP1S2, APBB2, APLNR, ARHGEF40, ARL1, ARMC7, ATG7, ATOH1, ATP10B, BPIFB1, C1S, CA2, CCDC157, CCDC63, CCL21, CD180, CDC23, CDC42EP4, CHAF1B, CHDH, CHMP1A, CIART, CLEC5A,
CNTN4, CNTN5, COPS8, CORO1B, CRKL, CSE1L, CYLD, CYP3A7, DBP, DHX40, DKK2, DKKL1, DPP9, DPPA2, DVL2, EFCAB12, ENPP6, ENTREP1, EPB41L4A, ERCC2, EXOC3L4, FAM114A1, FAM221B, FBRSL1, FEZ1,
FGFBP3, FGFR2, FGFRL1, FJX1, FLT3, FREM2, GAREM2, GATAD2B, GCAT, GJC2, GNAT2, GOLGA5, GPATCH8, GPR34, GPR75, GPR84, GRHL1, GRINA, GRM7, GTF3C2, H1-6, HACD4, HAND1, HARS2, HDLBP,
HES5, HIBADH, HIF1AN, HMGN1, HOXA2, HSD17B3, HUS1, IDE, IDO2, IKZF3, IL17RB, INSC, INSIG1, IPO8, ISOC1, ITPKA, KANSL1, KCNC4, KRTAP4-8, L3HYPDH, LAMA3, LDHB, LGALS3, LIMS2, LINGO1,
LPCAT1, LRRC15, LY6G6D, MAU2, MBOAT1, MCCC2, MOB4, MON1A, MRPL10, MS4A13, MSL2, MVD, MYO3A, MYT1, NALCN, NAT8, NEURL1, NINJ2, NOTCH3, NPR3, NR1I2, NRL, NTSR2, NUP58, OSTF1,
P2RY12, P2RY13, PACC1, PARD3B, PAX8, PCIF1, PCMTD1, PHC3, PI4KA, PIGK, PKD2L1, PLA2G4A, PPIP5K2, PPP1R14A, PRL, PUF60, RACGAP1, RGMA, RGS16, RHBDD2, RHO, RNF186, RNF34, RPS12, RPS6KC1,
RSRC1, SAA1, SARDH, SCYL2, SDHC, SGK2, SLAIN2, SLAMF9, SLC25A5, SLC26A7, SLC38A3, SLC38A5, SLC5A7, SLC6A20, SPATA2L, STAT5B, STN1, SUSD3, SYT16, TIA1, TIMM23, TIPE2, TM6SF1, TMEM81, TMPRSS11F,
TNFRSF13B, TPD52, TRA2B, TRIM33, TRIM59, TRPC7, UBQLN2, UNCX, UTS2, UVSSA, VPS37C, WDR54, WIPF1, XRCC3, YY1, ZNF25, ZNF280D, ZNF750, ZSWIM7

Gene list: TIA1_KO_GSE54418_267_mouse_spinal cord
Study: GSE54418
Link: http://www.ncbi.nlm.nih.gov/geo/query/acc.cgi?acc=GSE54418
